# SLC16A3

Organism: Homo sapiens
Source: CM4AI KOLF21J CRISPRi Gene Perturbation Atlas, Harmonizome

Up-regulated genes (236):
ADGRE3, ADGRG2, ADH5, ADRA2A, ALDH3B1, ALPK2, AMH, ANAPC2, APLP2, ARHGEF15, ARHGEF25, ARHGEF33, ART1, ATP6V0A4, ATP6V1G2, ATP9B, BAX, BMX, BSX, BTG2, BTLA, BTNL3, C10orf90, C5orf58, CCDC150,
CCDC158, CCDC187, CCDC68, CCR4, CCR8, CCS, CD48, CDC42BPG, CDH10, CDKN2A, CEP70, CERKL, CFAP100, CFAP99, CFTR, CHIA, CHRM2, CIMIP4, CLDN18, CNGB3, CNOT12, CPHXL2, CPM, CRYGS, CXXC1,
CYP26A1, CYP2C19, DCAF12L2, DCST1, DNAH1, DPF2, DPPA3, EBLN1, EGFL6, EIF2S3B, ELOVL2, ERFE, ERICH5, ERN2, ETV7, FAM229A, FKBP6, FRMPD2, G6PC3, GDF9, GDPD3, GJA9, GJC2, GJC3, GPNMB,
GPR155, GPR18, GTF2IRD2, H2BC4, H2BC8, HACL2, HBZ, HHAT, HIP1R, HNRNPA1L2, HOGA1, HPCA, HSPA12B, HTD2, IFI35, IGSF23, IL17D, IL18R1, IL5RA, IMPG2, INTS8, IRF7, ITGAX, IZUMO4, KCNAB1,
KCNJ10, KCNJ2, KCNJ3, KHDC3L, KIF21B, KIRREL1, KLHL31, KLHL7, L1TD1, LANCL3, LDB3, LEF1, LILRB3, LIMS2, LOX, LPAR4, LRRC61, LRRK2, LY6K, LY86, MAB21L1, MAFF, MAP1LC3B2, MAP4K1, MAPK11,
MDGA2, METTL18, MIMS2, MIS12, MMD2, MSH3, MTF1, MUC19, MUSTN1, MYBPC1, NCCRP1, NCLN, NDST4, NGF, NLRC3, NLRP1, NLRP6, NOL3, NOP10, NPAS2, NPIPA5, NPIPA7, NPY, NR1D1, NTF4,
NTN5, NTSR1, OR2A7, OR2AG2, OR56A1, OR5A1, OR6A2, PATL1, PCDH17, PCDHA1, PCDHA7, PCDHB14, PDE6G, PERM1, PGM5, PHYHIPL, PLGLB1, PMFBP1, PNKD, POM121L2, POP4, POTEE, PRDM12, PROC, PRRT1,
PSKH2, PYCR2, R3HDML, RAB3C, RASSF9, RAX2, RGPD4, RNASE4, RRH, RSPH6A, RTN4RL1, RUSF1, RWDD2A, SAXO1, SCN4B, SELENOS, SGMS2, SHC4, SLC39A4, SLX4, SPINT4, SPTB, SSC5D, STAR, STARD5,
SUMO4, SV2B, TAPBPL, TAS1R1, TBK1, TCEAL4, TCEANC, TCF4, TEKTIP1, TEX261, THPO, THSD1, TMEM240, TMEM269, TMPPE, TNIP3, TNMD, TOP2A, TRIM47, TRPV2, TTLL2, TTR, UBR7, UNC5A, VAV1,
VCF2, VWA3B, WWP2, XAF1, ZCWPW2, ZDHHC11B, ZMYND11, ZNF548, ZNF837, ZNF841, ZSWIM1
